LJP005 MDAMB231 24H-AS-601245-10
Homo sapiens, Enrichr library LINCS L1000 Chem Pert

Set type: genes differentially expressed after treatment with a drug or compound
Resource: https://clue.io/

Up-regulated or higher (132):
- COL4A5 (collagen type IV alpha 5 chain)
- SLC2A5 (solute carrier family 2 member 5)
- BTG2 (BTG anti-proliferation factor 2)
- MMP9 (matrix metallopeptidase 9)
- HLA-DQA1 (major histocompatibility complex, class II, DQ alpha 1)
- FHL1 (four and a half LIM domains 1)
- IGFBP3 (insulin like growth factor binding protein 3)
- APLP1 (amyloid beta precursor like protein 1)
- KDELR3 (KDEL endoplasmic reticulum protein retention receptor 3)
- MYO6 (myosin VI)
- ENO2 (enolase 2)
- FCER1G (Fc epsilon receptor Ig)
- CBS (cystathionine beta-synthase)
- SCG2 (secretogranin II)
- SERPING1 (serpin family G member 1)
- GPC4 (glypican 4)
- FBN2 (fibrillin 2)
- CPE (carboxypeptidase E)
- LPL (lipoprotein lipase)
- CYBA (cytochrome b-245 alpha chain)
- CKB (creatine kinase B)
- COL6A3 (collagen type VI alpha 3 chain)
- COLEC12 (collectin subfamily member 12)
- CA11 (carbonic anhydrase 11 (inactive))
- THBS2 (thrombospondin 2)
- RUBCNL (rubicon like autophagy enhancer)
- MAGEA3 (MAGE family member A3)
- ASPN (asporin)
- RNF13 (ring finger protein 13)
- SLC6A8 (solute carrier family 6 member 8)
- EIF5A (eukaryotic translation initiation factor 5A)
- MAF (MAF bZIP transcription factor)
- SERPINF1 (serpin family F member 1)
- ADAM12 (ADAM metallopeptidase domain 12)
- SMYD3 (SET and MYND domain containing 3)
- LOX (lysyl oxidase)
- HEXA (hexosaminidase subunit alpha)
- SLC16A1 (solute carrier family 16 member 1)
- SEL1L3 (SEL1L family member 3)
- IGFBP5 (insulin like growth factor binding protein 5)
- SLC39A6 (solute carrier family 39 member 6)
- PRSS21 (serine protease 21)
- CLU (clusterin)
- C5AR1 (complement C5a receptor 1)
- TYROBP (transmembrane immune signaling adaptor TYROBP)
- EFEMP2 (EGF-like fibulin extracellular matrix protein 2)
- TIMP3 (TIMP metallopeptidase inhibitor 3)
- PTPRD (protein tyrosine phosphatase receptor type D)
- CD37 (CD37 molecule)
- PLOD2 (procollagen-lysine,2-oxoglutarate 5-dioxygenase 2)
- MXRA5 (matrix remodeling associated 5)
- LITAF (lipopolysaccharide induced TNF factor)
- MFAP2 (microfibril associated protein 2)
- EEF1A2 (eukaryotic translation elongation factor 1 alpha 2)
- SELENOP (selenoprotein P)
- SLC12A8 (solute carrier family 12 member 8)
- FTH1 (ferritin heavy chain 1)
- CXCL13 (C-X-C motif chemokine ligand 13)
- COL3A1 (collagen type III alpha 1 chain)
- PTPRC (protein tyrosine phosphatase receptor type C)
- ANXA4 (annexin A4)
- LTBP3 (latent transforming growth factor beta binding protein 3)
- CD52 (CD52 molecule)
- THY1 (Thy-1 cell surface antigen)
- F13A1 (coagulation factor XIII A chain)
- CADM1 (cell adhesion molecule 1)
- SCPEP1 (serine carboxypeptidase 1)
- CARMIL1 (capping protein regulator and myosin 1 linker 1)
- TCF4 (transcription factor 4)
- COL1A1 (collagen type I alpha 1 chain)
- COL11A1 (collagen type XI alpha 1 chain)
- A2M (alpha-2-macroglobulin)
- POSTN (periostin)
- HMG20B (high mobility group 20B)
- RARRES2 (retinoic acid receptor responder 2)
- MFAP5 (microfibril associated protein 5)
- TPP1 (tripeptidyl peptidase 1)
- ATP2C1 (ATPase secretory pathway Ca2+ transporting 1)
- MAN1C1 (mannosidase alpha class 1C member 1)
- NUPR1 (nuclear protein 1, transcriptional regulator)
- SPP1 (secreted phosphoprotein 1)
- ENPP2 (ectonucleotide pyrophosphatase/phosphodiesterase 2)
- TPD52 (tumor protein D52)
- BSG (basigin (Ok blood group))
- ADAM9 (ADAM metallopeptidase domain 9)
- XIST (X inactive specific transcript)
- FOLR1 (folate receptor alpha)
- SORBS3 (sorbin and SH3 domain containing 3)
- LYN (LYN proto-oncogene, Src family tyrosine kinase)
- KRT8 (keratin 8)
- SLC38A1 (solute carrier family 38 member 1)
- DVL3 (dishevelled segment polarity protein 3)
- H1-2 (H1.2 linker histone, cluster member)
- ALDH5A1 (aldehyde dehydrogenase 5 family member A1)
- MXRA7 (matrix remodeling associated 7)
- SPINK2 (serine peptidase inhibitor Kazal type 2)
- CD24 (CD24 molecule)
- ITFG1 (integrin alpha FG-GAP repeat containing 1)
- GPC1 (glypican 1)
- CREBL2 (cAMP responsive element binding protein like 2)
- GALNT12 (polypeptide N-acetylgalactosaminyltransferase 12)
- NEBL (nebulette)
- TMEM158 (transmembrane protein 158)
- MMP19 (matrix metallopeptidase 19)
- CCL20 (C-C motif chemokine ligand 20)
- PROS1 (protein S)
- DCN (decorin)
- TMSB15A (thymosin beta 15A)
- GPNMB (glycoprotein nmb)
- DNPH1 (2'-deoxynucleoside 5'-phosphate N-hydrolase 1)
- P4HA1 (prolyl 4-hydroxylase subunit alpha 1)
- EPCAM (epithelial cell adhesion molecule)
- GUCY1A1 (guanylate cyclase 1 soluble subunit alpha 1)
- LPCAT1 (lysophosphatidylcholine acyltransferase 1)
- TWIST1 (twist family bHLH transcription factor 1)
- SDC2 (syndecan 2)
- ASNS (asparagine synthetase (glutamine-hydrolyzing))
- FKBP14 (FKBP prolyl isomerase 14)
- EGR1 (early growth response 1)
- ISYNA1 (inositol-3-phosphate synthase 1)
- COL6A2 (collagen type VI alpha 2 chain)
- HLA-DQB1 (major histocompatibility complex, class II, DQ beta 1)
- ST14 (ST14 transmembrane serine protease matriptase)
- PPBP (pro-platelet basic protein)
- C1QB (complement C1q B chain)
- OSBPL1A (oxysterol binding protein like 1A)
- UCP2 (uncoupling protein 2)
- MAGEA6 (MAGE family member A6)
- EGFL6 (EGF like domain multiple 6)
- FAS (Fas cell surface death receptor)
- MLF1 (myeloid leukemia factor 1)
- GPC3 (glypican 3)

Down-regulated or lower (71):
- BUB1 (BUB1 mitotic checkpoint serine/threonine kinase)
- USP1 (ubiquitin specific peptidase 1)
- NKX3-1 (NK3 homeobox 1)
- CSGALNACT1 (chondroitin sulfate N-acetylgalactosaminyltransferase 1)
- PLAC8 (placenta associated 8)
- IARS2 (isoleucyl-tRNA synthetase 2, mitochondrial)
- TBX3 (T-box transcription factor 3)
- IFI27 (interferon alpha inducible protein 27)
- F2RL1 (F2R like trypsin receptor 1)
- CANT1 (calcium activated nucleotidase 1)
- DNAJA1 (DnaJ heat shock protein family (Hsp40) member A1)
- DNAJB1 (DnaJ heat shock protein family (Hsp40) member B1)
- POLE2 (DNA polymerase epsilon 2, accessory subunit)
- NRN1 (neuritin 1)
- MRPS2 (mitochondrial ribosomal protein S2)
- CENPF (centromere protein F)
- NMI (N-myc and STAT interactor)
- LIPG (lipase G, endothelial type)
- DKK1 (dickkopf Wnt signaling pathway inhibitor 1)
- CCNA2 (cyclin A2)
- DUSP5 (dual specificity phosphatase 5)
- NCAPG (non-SMC condensin I complex subunit G)
- DLGAP5 (DLG associated protein 5)
- ZNF185 (zinc finger protein 185 with LIM domain)
- CDC42EP3 (CDC42 effector protein 3)
- AURKA (aurora kinase A)
- S100A7 (S100 calcium binding protein A7)
- HOXA10 (homeobox A10)
- TGFBR2 (transforming growth factor beta receptor 2)
- PTP4A1 (protein tyrosine phosphatase 4A1)
- PDE4B (phosphodiesterase 4B)
- LY6D (lymphocyte antigen 6 family member D)
- IGFBP4 (insulin like growth factor binding protein 4)
- KIF14 (kinesin family member 14)
- SPRY2 (sprouty RTK signaling antagonist 2)
- SPTBN1 (spectrin beta, non-erythrocytic 1)
- CITED2 (Cbp/p300 interacting transactivator with ED-rich tail 2)
- TMPO (thymopoietin)
- PDHX (pyruvate dehydrogenase complex component X)
- IFI44 (interferon induced protein 44)
- MID1 (midline 1)
- GPX2 (glutathione peroxidase 2)
- TCN1 (transcobalamin 1)
- ARHGEF3 (Rho guanine nucleotide exchange factor 3)
- MSH6 (mutS homolog 6)
- SACS (sacsin molecular chaperone)
- CDK7 (cyclin dependent kinase 7)
- MALL (mal, T cell differentiation protein like)
- DNMBP (dynamin binding protein)
- RAB14 (RAB14, member RAS oncogene family)
- EIF5A (eukaryotic translation initiation factor 5A)
- PRPF4 (pre-mRNA splicing tri-snRNP complex factor PRPF4)
- TNIP1 (TNFAIP3 interacting protein 1)
- TFAP2C (transcription factor AP-2 gamma)
- TACSTD2 (tumor associated calcium signal transducer 2)
- TACC2 (transforming acidic coiled-coil containing protein 2)
- KRT13 (keratin 13)
- ASPM (assembly factor for spindle microtubules)
- EFNB2 (ephrin B2)
- CENPA (centromere protein A)
- RAD23B (RAD23 nucleotide excision repair protein B)
- ELOVL6 (ELOVL fatty acid elongase 6)
- TM4SF1 (transmembrane 4 L six family member 1)
- NDC80 (NDC80 kinetochore complex component)
- ITGA6 (integrin subunit alpha 6)
- IRS2 (insulin receptor substrate 2)
- SFN (stratifin)
- TIMM9 (translocase of inner mitochondrial membrane 9)
- S100P (S100 calcium binding protein P)
- E2F2 (E2F transcription factor 2)
- ACP3 (acid phosphatase 3)
